Organism: Homo sapiens
Source: Harmonizome dataset LINCS L1000 CMAP CRISPR Knockout Consensus Signatures
Set type: gene perturbation
Association: gene-gene associations by differential expression of gene A following perturbation of gene B
Measurement: gene expression by L1000 assay

Increased expression (250):
NFKBIE, PROM1, BHLHE41, PODXL, SPINK2, NRCAM, TSPAN8, SAMD4A, DDX11, ABHD4, ASRGL1, RAMP1, MX2, TNFAIP3, GPRC5B, KCNJ16, MAFB, ABCG2, ADGRG2, IFIT1, TUBB2A, PRUNE2, CLDN10, HERC5, ATF3,
HSPA1A, TBX2, IFI6, MSLN, OLFML2A, MAST4, ICAM2, OAS1, MEN1, BLTP2, IER5, CD83, RGS5, TUBB2B, IFI27, HSPB8, MATN2, INAVA, PTGER4, TCTA, SMC1A, OXA1L, CXCL8, PNMA2, PIR,
PHACTR1, HERC6, MUC16, SPRY4, SPRY1, BCL3, MOAP1, TFPI, PCSK1N, CASP10, LYPD1, MXRA5, ACKR3, MGLL, WT1, GPC3, SNAP25, MUC5B, SPATA20, MX1, CPVL, LARP1, ISG15, SLC4A4, TESC,
RNASET2, ZNF589, KLF4, STS, EEF1A2, CDKN1B, KCTD12, BAMBI, HEY1, OAS3, PDZD2, PSMB8, AQP3, ACO2, GCNT3, PPFIBP2, VWF, PCSK1, UCP2, SGCG, AKAP12, PLAAT3, ABLIM1, AMDHD2, PDZK1IP1,
FMO1, KLF10, PLK1, RSAD2, MAFF, OLFM1, TADA2A, FLRT2, IFIT3, BAG3, KIF1A, F2RL1, SP110, DAPK1, SWAP70, SST, LAMP5, AHR, NOTCH3, CST1, GPX3, GAP43, NCOR2, NEFM, BBX,
NUAK1, ENPEP, TPCN1, MEF2C, CYP26B1, DOK5, ASPN, MBL2, BMP7, CHN2, IQGAP2, CNDP2, KYNU, UAP1L1, TIMP4, RIPK2, L1CAM, CCN2, CXCL3, IRF1, SLC16A6, CD36, LCP1, LAMB1, MAP1B,
CHODL, ANGPT2, AKAP8L, SCGN, ENOPH1, MTUS1, IFI44, EDNRA, TICAM1, ENPP1, CHST11, RET, TCEAL2, RAP2A, TRAF4, FILIP1L, BPHL, NID2, TNFAIP2, ADM, ITPK1, PLLP, VWA5A, ASS1, FXR1,
COL18A1, GYG2, NAP1L3, FGF1, SCD5, NPAS2, TIMM22, CDH6, APOL1, CD93, CES3, MEIS1, C6orf62, JUND, CRABP1, CPE, NUDT4, NPR1, ADGRF5, GLDC, IFRD2, CALCA, ZNF106, PTGER2, MTCH1,
NAV2, ATIC, DDX42, LMO2, LIMS1, TPP1, OPHN1, MAN1C1, CXCL14, CDH5, HTR2B, TRIM36, NQO2, GMDS, AGR2, PARP12, FZD5, KLK10, VCL, PIPOX, RIGI, ZIC1, USP18, CHP1, SAP18,
ZDHHC14, ARHGEF40, SLC25A6, MAP4K4, OGDHL, CALB1, RELB, LAMA5, PLK2, ZC3H12A, RIN3, NSG1, RNF167, NVL, CYP24A1, CYBA, HS3ST2, CHST2, MAF, LY6E, TAP1, YTHDF1, COL9A3, RRAGD, VPS28

Decreased expression (249):
ADI1, JCHAIN, LTF, PCNA, CHI3L1, SIRT3, CPA3, S100A8, CD9, AREG, UAP1, AZGP1, CA2, MS4A3, KRT15, LYZ, ELANE, ALCAM, IL7R, EREG, MT1E, PRTN3, SLC16A1, STC2, S100A9,
APMAP, TPSAB1, SCGB2A2, ORM1, SERPINE2, CXCL13, NIBAN1, TIMP1, SFRP1, MT1G, CSTA, HMGCS2, IGFBP6, TYMS, MPO, CKS2, SERPINA1, GOLM1, AZU1, AUTS2, SCGB1D2, MMP9, TMEM45A, SOX11, DEFA4,
CLC, S100A2, ALOX5, TPD52L1, NETO2, PCLAF, H1-0, DSE, NMU, HSD11B1, ZBTB35, SNRPB, CCL19, SLCO4A1, ANXA3, TCL1A, SEMA3C, CST7, PRKCZ, GPRC5A, PDGFC, CXCL9, CEACAM8, KRT5, RUFY3,
MAD2L1, PRDX2, MYB, C1QA, IFI30, ID1, GLUL, GZMB, HLA-DRA, GGH, FIS1, CTNNAL1, MT1X, CSF2RB, DNAJA3, HP, SCAF4, EFEMP1, COL4A5, DHCR24, CEACAM6, C1QB, ALB, TMEM158, IGFBP2,
SIAH2, ZNF117, DYNLT1, SRGN, CLDND1, CNN3, RUFY2, MT1HL1, ALOX5AP, MXRA7, TTK, MT1H, EIF1AY, APOC1, KRT23, OLFM4, SRD5A1, HPX, FUCA1, NUSAP1, LRIG1, MYBL1, SLC38A1, GEM, PHACTR2,
APOD, HBD, LEF1, RPL10, BLNK, CPOX, VEGFC, IL18, C4BPA, TPM2, CD151, SH3BGRL, ADORA2B, PGD, FCER1G, PXDN, PSTPIP2, LUM, PLCB4, IKZF1, SCGB1A1, FCER1A, TRIB3, SAMSN1, ABCD3,
PLA2G4A, TMSB15A, CLU, CHKB, CYP2E1, TCF4, CEP170, VPS72, ZNF107, PPIH, TSPAN6, RAB13, C1RL, TSPAN13, EDRF1, CD40, MED28, USP7, NMT2, HDC, PSG5, CYP2B6, VPREB3, MBIP, S100A12,
ARG1, HOXB2, LRRC40, TNFRSF9, GPSM2, RRM2, FXYD3, ENPP4, FGG, F12, PEX11B, PIP, RNASE2, RTN4, CYP2C8, CYB5A, TFB2M, SPTSSA, DSC2, RAD51AP1, PGC, CD59, RAB38, HCRT, ARNT2,
ZNF395, AQP9, GBA1LP, TMEM50B, FPR1, RPA3, HMGB2, NIT1, GSTA1, MPC2, SLC39A6, ENPP2, DIPK1A, PDP1, CTSG, IL13RA2, GPX1, TMEM267, MNDA, FAM171A1, CPB2, PPP4R3A, MLF2, BPI, GOLGA8A,
APOA1, FMO5, PFDN5, DBN1, WTAP, NHP2, SCUBE2, CYFIP1, CFD, SH3YL1, SAP30, UXT, ATG5, BEX1, CHN1, CAV1, GLS, CACNA2D2, ALDH1B1, HMOX2, CLEC5A, VKORC1, HMGB3, CDC37L1

Set: OR10V1
olfactory receptor family 10 subfamily V member 1 (NCBI Entrez Gene Database, 390201)
Link: https://ncbi.nlm.nih.gov/gene/390201
